Organism: Homo sapiens
Source: Harmonizome dataset Tahoe Therapeutics Tahoe 100M Perturbation Atlas
Set type: drug perturbation
Association: gene-drug perturbation associations by differential expression of gene following drug perturbation
Measurement: gene expression by RNA-seq

Increased expression (100):
PPP2R2A, PTMA, HSPA5, WAC, TFRC, PUM2, WDR43, SQSTM1, HILPDA, TAF1D, PSMD14, DHX15, TSC22D2, LUC7L3, DYRK1A, CD55, RNF145, ANKRD10, DHX9, NUP58, PUM1, CHD1, IER3, NUP153, EWSR1,
DIAPH1, KDM6A, AREG, USP36, RLF, RBM39, PDLIM5, BIRC3, NOP58, CCNL1, KMT2E, GPBP1, SIRT1, FOS, BRD2, GADD45B, PRP4K, TCERG1, INSIG1, NR4A1, XPO1, PSME4, RSRC2, EREG, PPP4R3A,
MKLN1, PPP2CA, NFKB1, BTAF1, USP3, SLC20A1, GPAT3, ABL2, MAP3K2, EGR1, NAA25, SLMAP, PSMC6, GNAI1, NR1D2, OTUD4, PALS2, ANXA1, INO80, NFKBIA, RAB10, PARD3, ECT2, CYP51A1, H1-4,
SENP6, UBA2, BIRC2, MARCHF6, ARIH1, PRRC2C, EIF3E, NOLC1, SETD2, UBE2G1, FUBP1, FMNL2, ZC3H11A, ZNF207, MED13, DDX56, NFXL1, SYNCRIP, MAPRE1, LRPPRC, EIF4E, EIF3B, G2E3, MAP4K5, HDAC3

Decreased expression (100):
HMGA2, IMMP2L, RAD51B, EGFR, CD36, ITGA2, ATXN1, TMSB10, LAMC2, UBC, ACTG1, GPRC5A, AHNAK, EEF2, GAPDH, LMO7, NDRG1, FERMT1, LAMB3, PLAUR, CCSER1, FHIT, RPS27A, PHLDA1, SERPINB1,
NAALADL2, MGAT5, ITPKC, HSP90AB1, RPL23, LRBA, CD9, MACF1, EZR, EXOC4, SMYD3, SLC2A1, PHF14, AGAP1, FHL2, DSPP, ACTN4, PATJ, RPS24, AKAP12, DOCK5, SEPTIN9, ANXA11, PCBP2, NAV2,
PDE4B, CTNNA1, EMP1, VCL, NTSR1, RNF43, CANX, PRELID2, RPS3, TPM4, BCL2L1, ANK3, TBC1D22A, NCEH1, ASNS, S100A10, MTAP, NIBAN2, FLOT1, VTI1A, RPS4X, EHBP1, ENO1, CDCP1, MBOAT2,
TBC1D5, SYNE2, TPT1, PERP, EEF1G, HMGA1, ITGA6, SGPP2, LOC112694756, KRT8, AKAP9, HPGD, MYH9, RPLP1, LPP, EXOC6B, YWHAZ, KDM4C, DST, VMP1, LAMA4, SKAP1, ZBTB20, BMP4, DCBLD2

Gene set: Ouabain (Octahydrate)_SW48
Ouabain (Octahydrate) perturbation in SW48 cell line (Tahoe Therapeutics)
